Organism: Homo sapiens
Source: CM4AI KOLF21J CRISPRi Gene Perturbation Atlas, Harmonizome

Up-regulated genes (228):
AANAT, ABCA4, ABCC9, ACKR3, ACSM4, ACTA2, ADAP1, ADARB2, ADH1A, ADIRF, AGT, ALOX15, ANKRD22, ANKRD30BL, ANKRD61, ARHGAP15, ARHGEF38, ARMCX2, ASB4, ATXN7, B3GNT9, BARX2, BLNK, BOD1L2, BTC,
BTG4, C17orf113, C19orf85, C3orf80, C5AR2, CATSPERZ, CBLN3, CCDC13, CCL15, CD6, CDHR4, CEL, CEP112, CEP295, CEP295NL, CERS3, CERS6, CETN2, CFAP119, CFAP65, CIMAP2, CLEC1A, CLUL1, COL21A1, COPS3,
CRX, CTSA, CYP3A7, CYP8B1, CYSRT1, DAP, DCST1, DERPC, DMD, DNAAF19, DNAJC28, DUSP9, DZIP1L, DZIP3, EBLN1, EGFLAM, EMCN, EQTN, EYA4, FGF9, FLI1, FNDC7, FOSB, FOXA2, GABRD,
GARIN1B, GCKR, GHRH, GIPR, GJA4, GJA9, GJB3, GLIPR1L2, GPR78, GPR85, GRAMD2B, GRIN1, GTSF1, GYPE, H3-5, H3C14, HCAR1, HFM1, HLA-DPA1, HLF, HPD, HRG, HSD3B7, IFIT1B, IFIT2,
IFT43, IGFBP5, IHO1, IL16, IL1R1, IQUB, ITGAM, KCNA6, KCNIP3, KIF12, KLF4, KLHL6, KLK5, KRTAP13-4, LCN12, LDB3, LGSN, LHX5, LONRF2, LRRC10B, LRRC3, LRRC63, LTB4R2, LYSMD2, MAGEB17,
MAGED4, MAP3K7CL, MIA, MICU1, MINDY4B, MOB3C, MOGAT1, MPP4, MSX1, MUS81, MUSK, MYL7, MYOT, NDRG1, NECTIN4, NELFB, NHLRC1, NKPD1, NLRC5, NLRP5, NPIPA9, NPY2R, NR1I3, OR6F1, P2RY2,
PADI6, PCDH17, PCDH18, PCDHB1, PCDHGA4, PCDHGA8, PCDHGB2, PCDHGC3, PEAR1, PJA1, PLCH1, PLCXD2, POTEI, POU2AF1, PRH2, PROKR2, PROZ, PRR7, PTGER1, RAB27B, RAB34, RAI2, RAMACL, RARRES2, REPS1,
RHCG, RNF227, RPA4, RPF2, RSPO3, S100A2, SCGB1A1, SCNN1D, SESN1, SHMT1, SLC16A6, SLC17A6, SLC25A20, SLC5A11, SLC6A17, SLITRK1, SMIM17, SMIM18, SNRPA1, SOX3, SPAM1, ST18, STAG1, STARD6, SULT6B1,
SVEP1, SYT5, TBKBP1, TBX1, TCHH, TM7SF3, TMEM184A, TMEM95, TMPRSS11A, TP63, TSPAN1, TTC29, UCP1, UHRF2, UNC5CL, USP26, VMO1, VPS13D, VSTM2L, WEE2, WFDC8, WFDC9, XPNPEP2, ZEB2, ZMYM6,
ZNF25, ZNF318, ZNF628

Silenced gene: C19orf53
